MGS675 Human vast lat spinal cord injury day5 v day2 GSE21497
Homo sapiens, Enrichr library SysMyo Muscle Gene Sets

Study: GSE21497
Set type: genes differentially expressed in disease samples or models against controls
Resource: http://sys-myo.rhcloud.com/

Up-regulated or higher (82):
- PIGP (phosphatidylinositol glycan anchor biosynthesis class P)
- SRSF2 (serine and arginine rich splicing factor 2)
- PLA2G4C (phospholipase A2 group IVC)
- FUNDC1 (FUN14 domain containing 1)
- PABPC4 (poly(A) binding protein cytoplasmic 4)
- STARD7 (StAR related lipid transfer domain containing 7)
- GADD45A (growth arrest and DNA damage inducible alpha)
- MYH14 (myosin heavy chain 14)
- LOXL4 (lysyl oxidase like 4)
- ZC3H15 (zinc finger CCCH-type containing 15)
- ACBD6 (acyl-CoA binding domain containing 6)
- LACTB2 (lactamase beta 2)
- FSD1L (fibronectin type III and SPRY domain containing 1 like)
- RAB9B (RAB9B, member RAS oncogene family)
- SEMA4D (semaphorin 4D)
- PCBP1 (poly(rC) binding protein 1)
- LCMT2 (leucine carboxyl methyltransferase 2)
- SBF2-AS1 (SBF2 antisense RNA 1)
- PARP12 (poly(ADP-ribose) polymerase family member 12)
- IMMP2L (inner mitochondrial membrane peptidase subunit 2)
- FBXW4 (F-box and WD repeat domain containing 4)
- AC093323.3
- MBP (myelin basic protein)
- SP110 (SP110 nuclear body protein)
- IL15 (interleukin 15)
- HERC6 (HECT and RLD domain containing E3 ubiquitin protein ligase family member 6)
- CDK5RAP2 (CDK5 regulatory subunit associated protein 2)
- SVIP (small VCP interacting protein)
- RP11-758H9.2
- RP11-352M15.2
- AVEN (apoptosis and caspase activation inhibitor)
- C11orf71 (chromosome 11 open reading frame 71)
- RFX5 (regulatory factor X5)
- UBR5-DT (UBR5 divergent transcript)
- ANGPTL2 (angiopoietin like 2)
- SGSM2 (small G protein signaling modulator 2)
- LYSMD2 (LysM domain containing 2)
- TRMT11 (tRNA methyltransferase 11)
- PLCE1 (phospholipase C epsilon 1)
- RP11-390E23.6
- JUN (Jun proto-oncogene, AP-1 transcription factor subunit)
- TRIM32 (tripartite motif containing 32)
- PEX12 (peroxisomal biogenesis factor 12)
- SLC7A6OS (solute carrier family 7 member 6 opposite strand)
- RPUSD4 (RNA pseudouridine synthase D4)
- NFKB2 (nuclear factor kappa B subunit 2)
- NAP1L1P3 (nucleosome assembly protein 1 like 1 pseudogene 3)
- RP11-245D16.4
- ISCU (iron-sulfur cluster assembly enzyme)
- UBE2G1 (ubiquitin conjugating enzyme E2 G1)
- UNC45B (unc-45 myosin chaperone B)
- IDO1 (indoleamine 2,3-dioxygenase 1)
- PXN-AS1 (PXN antisense RNA 1)
- CREG1 (cellular repressor of E1A stimulated genes 1)
- RAB40B (RAB40B, member RAS oncogene family)
- UTP14A (UTP14A small subunit processome component)
- MAP3K14 (mitogen-activated protein kinase kinase kinase 14)
- OIP5 (Opa interacting protein 5)
- CTSF (cathepsin F)
- CXCL10 (C-X-C motif chemokine ligand 10)
- PPIA (peptidylprolyl isomerase A)
- KPTN (kaptin, actin binding protein)
- MAPT (microtubule associated protein tau)
- TZMP1 (transition zone microprotein 1)
- HDAC4 (histone deacetylase 4)
- PPP1R27 (protein phosphatase 1 regulatory subunit 27)
- GSTZ1 (glutathione S-transferase zeta 1)
- HINT1 (histidine triad nucleotide binding protein 1)
- DBNDD1 (dysbindin domain containing 1)
- KIZ (kizuna centrosomal protein)
- LYPLAL1 (lysophospholipase like 1)
- TOLLIP-DT (TOLLIP divergent transcript)
- CMBL (carboxymethylenebutenolidase homolog)
- HPRT1 (hypoxanthine phosphoribosyltransferase 1)
- PRRT3-AS1 (PRRT3 antisense RNA 1)
- C1orf53 (chromosome 1 open reading frame 53)
- CCL2 (C-C motif chemokine ligand 2)
- ASIC3 (acid sensing ion channel subunit 3)
- H2AC6 (H2A clustered histone 6)
- PM20D2 (peptidase M20 domain containing 2)
- FAM174B (family with sequence similarity 174 member B)
- PON2 (paraoxonase 2)
